Organism: Homo sapiens
Source: Harmonizome dataset CMAP Signatures of Differentially Expressed Genes for Small Molecules
Set type: small molecule perturbation
Association: gene-small molecule associations by differential expression of gene following small molecule perturbation
Measurement: gene expression by microarray

Increased expression (99):
- AARSD1 (alanyl-tRNA synthetase domain containing 1)
- ABCC1 (ATP binding cassette subfamily C member 1 (ABCC1 blood group))
- APOM (apolipoprotein M)
- ARMC6 (armadillo repeat containing 6)
- ASMTL (acetylserotonin O-methyltransferase like)
- ATP13A2 (ATPase cation transporting 13A2)
- ATXN2 (ataxin 2)
- BAZ2A (bromodomain adjacent to zinc finger domain 2A)
- BCAS4 (breast carcinoma amplified sequence 4)
- BTG2 (BTG anti-proliferation factor 2)
- C11orf24 (chromosome 11 open reading frame 24)
- C1QTNF1 (C1q and TNF related 1)
- CBX7 (chromobox 7)
- CEACAM4 (CEA cell adhesion molecule 4)
- CHD3 (chromodomain helicase DNA binding protein 3)
- CIAO1 (cytosolic iron-sulfur assembly component 1)
- CLDN11 (claudin 11)
- CLDN15 (claudin 15)
- CNNM4 (cyclin and CBS domain divalent metal cation transport mediator 4)
- CYP2D6 (cytochrome P450 family 2 subfamily D member 6 (gene/pseudogene))
- DCLRE1A (DNA cross-link repair 1A)
- DCTN1 (dynactin subunit 1)
- DHRS2 (dehydrogenase/reductase 2)
- DTNA (dystrobrevin alpha)
- DUSP6 (dual specificity phosphatase 6)
- FADS2 (fatty acid desaturase 2)
- FASTK (Fas activated serine/threonine kinase)
- FGFR1 (fibroblast growth factor receptor 1)
- GAB2 (GRB2 associated binding protein 2)
- GALNT11 (polypeptide N-acetylgalactosaminyltransferase 11)
- GATD3 (glutamine amidotransferase class 1 domain containing 3)
- GBX2 (gastrulation brain homeobox 2)
- GIT2 (GIT ArfGAP 2)
- GMIP (GEM interacting protein)
- GPR4 (G protein-coupled receptor 4)
- HDAC7 (histone deacetylase 7)
- HIF1AN (hypoxia inducible factor 1 subunit alpha inhibitor)
- HIVEP3 (HIVEP zinc finger 3)
- KIF2A (kinesin family member 2A)
- KIRREL1 (kirre like nephrin family adhesion molecule 1)
- KLHL18 (kelch like family member 18)
- LAMC3 (laminin subunit gamma 3)
- LDAF1 (lipid droplet assembly factor 1)
- LRFN4 (leucine rich repeat and fibronectin type III domain containing 4)
- MANBA (mannosidase beta)
- MDC1 (mediator of DNA damage checkpoint 1)
- MED8 (mediator complex subunit 8)
- MICALL1 (MICAL like 1)
- MMP14 (matrix metallopeptidase 14)
- MXD4 (MAX dimerization protein 4)
- MYL4 (myosin light chain 4)
- NXPH3 (neurexophilin 3)
- NXT2 (nuclear transport factor 2 like export factor 2)
- OGFR (opioid growth factor receptor)
- PAK1IP1 (PAK1 interacting protein 1)
- PALM (paralemmin)
- PCGF2 (polycomb group ring finger 2)
- PCSK7 (proprotein convertase subtilisin/kexin type 7)
- PDE4DIP (phosphodiesterase 4D interacting protein)
- PDK2 (pyruvate dehydrogenase kinase 2)
- PLEKHG3 (pleckstrin homology and RhoGEF domain containing G3)
- PMM1 (phosphomannomutase 1)
- PMS2P3 (PMS1 homolog 2, mismatch repair system component pseudogene 3)
- PPDPF (pancreatic progenitor cell differentiation and proliferation factor)
- PPP6R2 (protein phosphatase 6 regulatory subunit 2)
- PRKD2 (protein kinase D2)
- PRPF31 (pre-mRNA processing factor 31)
- PTBP3 (polypyrimidine tract binding protein 3)
- PTGDS (prostaglandin D2 synthase)
- PYGB (glycogen phosphorylase B)
- QTRT1 (queuine tRNA-ribosyltransferase catalytic subunit 1)
- REPS2 (RALBP1 associated Eps domain containing 2)
- RNF123 (ring finger protein 123)
- RRBP1 (ribosome binding protein 1)
- SAFB2 (scaffold attachment factor B2)
- SAG (S-antigen visual arrestin)
- SARM1 (sterile alpha and TIR motif containing 1)
- SEZ6L (seizure related 6 homolog like)
- SGK2 (serum/glucocorticoid regulated kinase 2)
- SH3BP5 (SH3 domain binding protein 5)
- SHFL (shiftless antiviral inhibitor of ribosomal frameshifting)
- SLC10A1 (solute carrier family 10 member 1)
- SLC24A2 (solute carrier family 24 member 2)
- SLC2A6 (solute carrier family 2 member 6)
- SLC5A5 (solute carrier family 5 member 5)
- SREBF1 (sterol regulatory element binding transcription factor 1)
- TCL1A (TCL1 family AKT coactivator A)
- THBS3 (thrombospondin 3)
- THTPA (thiamine triphosphatase)
- TP53I11 (tumor protein p53 inducible protein 11)
- USF2 (upstream transcription factor 2, c-fos interacting)
- WDR18 (WD repeat domain 18)
- WDR74 (WD repeat domain 74)
- WDTC1 (WD and tetratricopeptide repeats 1)
- XRCC4 (X-ray repair cross complementing 4)
- XYLT2 (xylosyltransferase 2)
- ZNF134 (zinc finger protein 134)
- ZNF408 (zinc finger protein 408)
- ZNF79 (zinc finger protein 79)

Decreased expression (99):
- ABHD3 (abhydrolase domain containing 3, phospholipase)
- ACADM (acyl-CoA dehydrogenase medium chain)
- ACTL6A (actin like 6A)
- AHR (aryl hydrocarbon receptor)
- AMOTL2 (angiomotin like 2)
- ANKRA2 (ankyrin repeat family A member 2)
- ANKS1A (ankyrin repeat and sterile alpha motif domain containing 1A)
- ARFGAP3 (ARF GTPase activating protein 3)
- ATF1 (activating transcription factor 1)
- BAHD1 (bromo adjacent homology domain containing 1)
- BCL2L13 (BCL2 like 13)
- BRIX1 (biogenesis of ribosomes BRX1)
- C1orf115 (chromosome 1 open reading frame 115)
- CASZ1 (castor zinc finger 1)
- CEMIP2 (cell migration inducing hyaluronidase 2)
- CHUK (component of inhibitor of nuclear factor kappa B kinase complex)
- CLASP1 (cytoplasmic linker associated protein 1)
- CLK4 (CDC like kinase 4)
- CPOX (coproporphyrinogen oxidase)
- CRIPT (CXXC repeat containing interactor of PDZ3 domain)
- CXCL2 (C-X-C motif chemokine ligand 2)
- CXCL3 (C-X-C motif chemokine ligand 3)
- CXCL6 (C-X-C motif chemokine ligand 6)
- CYP27A1 (cytochrome P450 family 27 subfamily A member 1)
- DMBT1 (deleted in malignant brain tumors 1)
- DMXL1 (Dmx like 1)
- DNMT3B (DNA methyltransferase 3 beta)
- EIF2AK3 (eukaryotic translation initiation factor 2 alpha kinase 3)
- ERBIN (erbb2 interacting protein)
- FAIM (Fas apoptotic inhibitory molecule)
- FBXO5 (F-box protein 5)
- FPGT (fucose-1-phosphate guanylyltransferase)
- GCLM (glutamate-cysteine ligase modifier subunit)
- GGNBP2 (gametogenetin binding protein 2)
- GRPR (gastrin releasing peptide receptor)
- GTF3C4 (general transcription factor IIIC subunit 4)
- H1-10 (H1.10 linker histone)
- HACD2 (3-hydroxyacyl-CoA dehydratase 2)
- HSPA1A (heat shock protein family A (Hsp70) member 1A)
- IFIT1 (interferon induced protein with tetratricopeptide repeats 1)
- IL17RA (interleukin 17 receptor A)
- ISOC1 (isochorismatase domain containing 1)
- KLHL2 (kelch like family member 2)
- KRT34 (keratin 34)
- LGR4 (leucine rich repeat containing G protein-coupled receptor 4)
- LIN7C (lin-7 cell polarity scaffold C)
- LRCH3 (leucine rich repeats and calponin homology domain containing 3)
- MAD2L1 (mitotic arrest deficient 2 like 1)
- MBD5 (methyl-CpG binding domain protein 5)
- MSMO1 (methylsterol monooxygenase 1)
- MYL12B (myosin light chain 12B)
- MYNN (myoneurin)
- NEK7 (NIMA related kinase 7)
- NOL8 (nucleolar protein 8)
- NUP42 (nucleoporin 42)
- OSTM1 (osteoclastogenesis associated transmembrane protein 1)
- PCDHGB5 (protocadherin gamma subfamily B, 5)
- PCNX4 (pecanex 4)
- PDCD10 (programmed cell death 10)
- PEX11B (peroxisomal biogenesis factor 11 beta)
- PTBP2 (polypyrimidine tract binding protein 2)
- PTX3 (pentraxin 3)
- QTRT2 (queuine tRNA-ribosyltransferase accessory subunit 2)
- RAB17 (RAB17, member RAS oncogene family)
- RABGEF1 (RAB guanine nucleotide exchange factor 1)
- RAP1GAP2 (RAP1 GTPase activating protein 2)
- RIPPLY3 (ripply transcriptional repressor 3)
- RLIG1 (RNA 5'-phosphate and 3'-OH ligase 1)
- SH2D2A (SH2 domain containing 2A)
- SH3YL1 (SH3 and SYLF domain containing 1)
- SLC25A24 (solute carrier family 25 member 24)
- SLC39A1 (solute carrier family 39 member 1)
- SLC9A1 (solute carrier family 9 member A1)
- SNAI2 (snail family transcriptional repressor 2)
- SRP19 (signal recognition particle 19)
- STIMATE (STIM activating enhancer)
- STXBP1 (syntaxin binding protein 1)
- TASP1 (taspase 1)
- TCERG1 (transcription elongation regulator 1)
- TGS1 (trimethylguanosine synthase 1)
- THAP7 (THAP domain containing 7)
- TOP2B (DNA topoisomerase II beta)
- TOPBP1 (DNA topoisomerase II binding protein 1)
- TP53BP2 (tumor protein p53 binding protein 2)
- TRMT11 (tRNA methyltransferase 11)
- TSPYL2 (TSPY like 2)
- TTC23 (tetratricopeptide repeat domain 23)
- TUBB2A (tubulin beta 2A class IIa)
- UBXN2B (UBX domain protein 2B)
- UGDH (UDP-glucose 6-dehydrogenase)
- VPS4B (vacuolar protein sorting 4 homolog B)
- WDR37 (WD repeat domain 37)
- WDR5B (WD repeat domain 5B)
- XPC (XPC complex subunit, DNA damage recognition and repair factor)
- YRDC (yrdC N6-threonylcarbamoyltransferase domain containing)
- ZKSCAN3 (zinc finger with KRAB and SCAN domains 3)
- ZNF226 (zinc finger protein 226)
- ZNF302 (zinc finger protein 302)
- ZNF32 (zinc finger protein 32)

Gene list: amylocaine-1909
